Organism: Homo sapiens
Source: Harmonizome dataset Tahoe Therapeutics Tahoe 100M Perturbation Atlas
Set type: drug perturbation
Association: gene-drug perturbation associations by differential expression of gene following drug perturbation
Measurement: gene expression by RNA-seq

Increased expression (100):
- HSP90B1 (heat shock protein 90 beta family member 1)
- LMO7 (LIM domain 7)
- HSPA5 (heat shock protein family A (Hsp70) member 5)
- KLF5 (KLF transcription factor 5)
- LDHA (lactate dehydrogenase A)
- HSPA8 (heat shock protein family A (Hsp70) member 8)
- LGR5 (leucine rich repeat containing G protein-coupled receptor 5)
- MYO1E (myosin IE)
- INTS6 (integrator complex subunit 6)
- GOLGB1 (golgin B1)
- ASPH (aspartate beta-hydroxylase)
- SLC12A2 (solute carrier family 12 member 2)
- GFPT1 (glutamine--fructose-6-phosphate transaminase 1)
- CTBP2 (C-terminal binding protein 2)
- TMED3 (transmembrane p24 trafficking protein 3)
- RPL4 (ribosomal protein L4)
- LRRC23 (leucine rich repeat containing 23)
- FAT1 (FAT atypical cadherin 1)
- SLC2A13 (solute carrier family 2 member 13)
- ANXA2 (annexin A2)
- PRELID2 (PRELI domain containing 2)
- ITPRID2 (ITPR interacting domain containing 2)
- EXT1 (exostosin glycosyltransferase 1)
- AHNAK (AHNAK nucleoprotein)
- HDLBP (high density lipoprotein binding protein)
- DSG2 (desmoglein 2)
- RPL6 (ribosomal protein L6)
- MAML3 (mastermind like transcriptional coactivator 3)
- DSPP (dentin sialophosphoprotein)
- HNRNPH1 (heterogeneous nuclear ribonucleoprotein H1)
- PDE4D (phosphodiesterase 4D)
- EIF4A2 (eukaryotic translation initiation factor 4A2)
- TMED2 (transmembrane p24 trafficking protein 2)
- HUWE1 (HECT, UBA and WWE domain containing E3 ubiquitin protein ligase 1)
- DNAJA1 (DnaJ heat shock protein family (Hsp40) member A1)
- ST13 (ST13 Hsp70 interacting protein)
- BNIP3L (BCL2 interacting protein 3 like)
- LOC105378220
- GAPDH (glyceraldehyde-3-phosphate dehydrogenase)
- RPL14 (ribosomal protein L14)
- UGDH (UDP-glucose 6-dehydrogenase)
- ANKLE2 (ankyrin repeat and LEM domain containing 2)
- NAB1 (NGFI-A binding protein 1)
- SPTAN1 (spectrin alpha, non-erythrocytic 1)
- AHNAK2 (AHNAK nucleoprotein 2)
- LHFPL2 (LHFPL tetraspan subfamily member 2)
- MTAP (methylthioadenosine phosphorylase)
- RPL13A (ribosomal protein L13a)
- DSC3 (desmocollin 3)
- DYNC1H1 (dynein cytoplasmic 1 heavy chain 1)
- EEF1A1 (eukaryotic translation elongation factor 1 alpha 1)
- RCC1 (regulator of chromosome condensation 1)
- PDZD8 (PDZ domain containing 8)
- PSD3 (pleckstrin and Sec7 domain containing 3)
- LGALS12 (galectin 12)
- POF1B (POF1B actin binding protein)
- CLIC5 (CLIC family member 5)
- XAF1 (XIAP associated factor 1)
- BZW1 (basic leucine zipper and W2 domains 1)
- SPTBN1 (spectrin beta, non-erythrocytic 1)
- BHLHE40 (basic helix-loop-helix family member e40)
- NR4A1 (nuclear receptor subfamily 4 group A member 1)
- COG6 (component of oligomeric golgi complex 6)
- IFRD1 (interferon related developmental regulator 1)
- H1-0 (H1.0 linker histone)
- PGM3 (phosphoglucomutase 3)
- SERINC5 (serine incorporator 5)
- AGR2 (anterior gradient 2, protein disulphide isomerase family member)
- TMEM263 (transmembrane protein 263)
- CLTC (clathrin heavy chain)
- GOLM2 (golgi membrane protein 2)
- PALLD (palladin, cytoskeletal associated protein)
- LAMB3 (laminin subunit beta 3)
- HLA-C (major histocompatibility complex, class I, C)
- RPS7 (ribosomal protein S7)
- SEPTIN9 (septin 9)
- FTL (ferritin light chain)
- G3BP2 (G3BP stress granule assembly factor 2)
- DCBLD2 (discoidin, CUB and LCCL domain containing 2)
- MYH9 (myosin heavy chain 9)
- SLC16A1 (solute carrier family 16 member 1)
- EIF4B (eukaryotic translation initiation factor 4B)
- MICAL2 (microtubule associated monooxygenase, calponin and LIM domain containing 2)
- PDIA4 (protein disulfide isomerase family A member 4)
- PMM2 (phosphomannomutase 2)
- ARHGAP21 (Rho GTPase activating protein 21)
- PIK3R3 (phosphoinositide-3-kinase regulatory subunit 3)
- TIPARP (TCDD inducible poly(ADP-ribose) polymerase)
- ABTB2 (ankyrin repeat and BTB domain containing 2)
- KDM3A (lysine demethylase 3A)
- SNX14 (sorting nexin 14)
- CRYBG1 (crystallin beta-gamma domain containing 1)
- ZNF770 (zinc finger protein 770)
- MKI67 (marker of proliferation Ki-67)
- DST (dystonin)
- CLNS1A (chloride nucleotide-sensitive channel 1A)
- RPL41 (ribosomal protein L41)
- GOLGA3 (golgin A3)
- PTPRN2 (protein tyrosine phosphatase receptor type N2)
- SSR3 (signal sequence receptor subunit 3)

Decreased expression (100):
- RPS6 (ribosomal protein S6)
- TMSB10 (thymosin beta 10)
- GPRC5A (G protein-coupled receptor class C group 5 member A)
- RPLP1 (ribosomal protein lateral stalk subunit P1)
- PABPC1 (poly(A) binding protein cytoplasmic 1)
- RPS19 (ribosomal protein S19)
- RPL34 (ribosomal protein L34)
- CALB1 (calbindin 1)
- RPL23 (ribosomal protein L23)
- MDM2 (MDM2 proto-oncogene)
- EPS8 (EGFR pathway substrate 8, signaling adaptor)
- RPS21 (ribosomal protein S21)
- RPLP2 (ribosomal protein lateral stalk subunit P2)
- FLNB (filamin B)
- F3 (coagulation factor III, tissue factor)
- RPL35A (ribosomal protein L35a)
- RPL36 (ribosomal protein L36)
- MX1 (MX dynamin like GTPase 1)
- IFI27 (interferon alpha inducible protein 27)
- CLDN4 (claudin 4)
- RPS14 (ribosomal protein S14)
- PTMA (prothymosin alpha)
- RPL11 (ribosomal protein L11)
- ITGA6 (integrin subunit alpha 6)
- RBM25 (RNA binding motif protein 25)
- EZR (ezrin)
- LRRFIP1 (LRR binding FLII interacting protein 1)
- RPLP0 (ribosomal protein lateral stalk subunit P0)
- RPL18 (ribosomal protein L18)
- IFI6 (interferon alpha inducible protein 6)
- RAP1B (RAP1B, member of RAS oncogene family)
- HLA-B (major histocompatibility complex, class I, B)
- C6orf132 (chromosome 6 open reading frame 132)
- S100A6 (S100 calcium binding protein A6)
- ACTN4 (actinin alpha 4)
- PLAC8 (placenta associated 8)
- RPS8 (ribosomal protein S8)
- LGALS3 (galectin 3)
- LAMA4 (laminin subunit alpha 4)
- DSG3 (desmoglein 3)
- RNF213 (ring finger protein 213)
- RIGI (RNA sensor RIG-I)
- ISG15 (ISG15 ubiquitin like modifier)
- RPL8 (ribosomal protein L8)
- DDX60L (DExD/H-box 60 like)
- DIAPH1 (diaphanous related formin 1)
- UBE2H (ubiquitin conjugating enzyme E2 H)
- PCBP2 (poly(rC) binding protein 2)
- RPL21 (ribosomal protein L21)
- RPL35 (ribosomal protein L35)
- YBX3 (Y-box binding protein 3)
- HSPD1 (heat shock protein family D (Hsp60) member 1)
- ANXA11 (annexin A11)
- RNF145 (ring finger protein 145)
- RPL32 (ribosomal protein L32)
- POTEF (POTE ankyrin domain family member F)
- RAD51B (RAD51 paralog B)
- TJP1 (tight junction protein 1)
- RPL36A (ribosomal protein L36a)
- HMGA1 (high mobility group AT-hook 1)
- JUP (junction plakoglobin)
- RPS27 (ribosomal protein S27)
- PIAS1 (protein inhibitor of activated STAT 1)
- PFN1 (profilin 1)
- HSP90AB1 (heat shock protein 90 alpha family class B member 1)
- EIF2AK2 (eukaryotic translation initiation factor 2 alpha kinase 2)
- PKM (pyruvate kinase M1/2)
- PAG1 (phosphoprotein membrane anchor with glycosphingolipid microdomains 1)
- SLCO1B3 (solute carrier organic anion transporter family member 1B3)
- RPL5 (ribosomal protein L5)
- AKAP13 (A-kinase anchoring protein 13)
- RPS25 (ribosomal protein S25)
- RPS5 (ribosomal protein S5)
- CBX3 (chromobox 3)
- KTN1 (kinectin 1)
- RPL28 (ribosomal protein L28)
- PTPRK (protein tyrosine phosphatase receptor type K)
- PLSCR1 (phospholipid scramblase 1)
- RPL27A (ribosomal protein L27a)
- IFITM3 (interferon induced transmembrane protein 3)
- BACE2 (beta-secretase 2)
- MSI2 (musashi RNA binding protein 2)
- PTPN12 (protein tyrosine phosphatase non-receptor type 12)
- OASL (2'-5'-oligoadenylate synthetase like)
- SERPINB1 (serpin family B member 1)
- LUC7L3 (LUC7 like 3 pre-mRNA splicing factor)
- PTPRG (protein tyrosine phosphatase receptor type G)
- PTBP3 (polypyrimidine tract binding protein 3)
- RPL19 (ribosomal protein L19)
- VCL (vinculin)
- EPHA2 (EPH receptor A2)
- GARS1 (glycyl-tRNA synthetase 1)
- BAIAP2L1 (BAR/IMD domain containing adaptor protein 2 like 1)
- UBE2D2 (ubiquitin conjugating enzyme E2 D2)
- ETNK1 (ethanolamine kinase 1)
- RPS13 (ribosomal protein S13)
- ZC3HAV1 (zinc finger CCCH-type containing, antiviral 1)
- RPL9 (ribosomal protein L9)
- GPBP1 (GC-rich promoter binding protein 1)
- HERC4 (HECT and RLD domain containing E3 ubiquitin protein ligase 4)

Set: Lipoic acid_LoVo
Lipoic acid perturbation in LoVo cell line (Tahoe Therapeutics)
